Organism: Homo sapiens
Source: Harmonizome dataset Carcinogenome Chemical Perturbation Carcinogenicity Signatures
Set type: small molecule perturbation
Association: gene-small molecule perturbation associations by differential expression of gene following small molecule perturbation
Measurement: gene expression by L1000 assay

Increased expression (30):
ANO1 PPARG ADGRE5 PNKP HERC6 MLLT11 ABCC5 GPATCH8 ZNF589 CHMP6 NUCB2 CIAO3 P4HTM CLPX NUDT9 POLE2 KDM5A ABHD6 GATA3 FZD7 NFATC4 PFKL WDTC1 GSTZ1 KIF14
CSK IKZF1 SCYL3 MAST2 SAMHD1

Decreased expression (17):
DNM1L PCNA CCNB2 SLC7A5 RPS4Y1 CDKN1B CNDP2 KDM3A UGDH CD320 CDC25B STX4 HMGCS1 ADI1 UBE3C FAIM YARS2

Gene set: CRCGN014_HEPG2_3H:M08
roxarsone 39.8 um perturbation at 3 h in HEPG2 (Carcinogenome)
